Organism: Homo sapiens
Source: Harmonizome dataset Tahoe Therapeutics Tahoe 100M Perturbation Atlas
Set type: drug perturbation
Association: gene-drug perturbation associations by differential expression of gene following drug perturbation
Measurement: gene expression by RNA-seq

Increased expression (100):
- SERPINA1 (serpin family A member 1)
- SERPINE1 (serpin family E member 1)
- MT2A (metallothionein 2A)
- APOB (apolipoprotein B)
- SERPINA3 (serpin family A member 3)
- TIMP1 (TIMP metallopeptidase inhibitor 1)
- APOA2 (apolipoprotein A2)
- IGFBP1 (insulin like growth factor binding protein 1)
- ELL2 (elongation factor for RNA polymerase II 2)
- GPAM (glycerol-3-phosphate acyltransferase, mitochondrial)
- C3 (complement C3)
- ITPR2 (inositol 1,4,5-trisphosphate receptor type 2)
- ENO1 (enolase 1)
- GAPDH (glyceraldehyde-3-phosphate dehydrogenase)
- FTL (ferritin light chain)
- ABCA1 (ATP binding cassette subfamily A member 1)
- DOCK4 (dedicator of cytokinesis 4)
- JMJD1C (jumonji domain containing 1C)
- TPM4 (tropomyosin 4)
- AFDN (afadin, adherens junction formation factor)
- RPS19 (ribosomal protein S19)
- CCL20 (C-C motif chemokine ligand 20)
- DDIT4 (DNA damage inducible transcript 4)
- NKD1 (NKD inhibitor of Wnt signaling pathway 1)
- RPS12 (ribosomal protein S12)
- RPS6 (ribosomal protein S6)
- LRRTM4 (leucine rich repeat transmembrane neuronal 4)
- PRAG1 (PEAK1 related, kinase-activating pseudokinase 1)
- PTPN12 (protein tyrosine phosphatase non-receptor type 12)
- MALT1 (MALT1 paracaspase)
- APOE (apolipoprotein E)
- LRMDA (leucine rich melanocyte differentiation associated)
- VPS54 (VPS54 subunit of GARP complex)
- TMSB10 (thymosin beta 10)
- BCL2L1 (BCL2 like 1)
- RPL37A (ribosomal protein L37a)
- KDM7A (lysine demethylase 7A)
- RTN4 (reticulon 4)
- CDK19 (cyclin dependent kinase 19)
- PTMA (prothymosin alpha)
- MAP4K4 (mitogen-activated protein kinase kinase kinase kinase 4)
- SOS1 (SOS Ras/Rac guanine nucleotide exchange factor 1)
- PHF21A (PHD finger protein 21A)
- PCBP2 (poly(rC) binding protein 2)
- MATR3 (matrin 3)
- PDE4D (phosphodiesterase 4D)
- CEMIP2 (cell migration inducing hyaluronidase 2)
- MLLT10 (MLLT10 histone lysine methyltransferase DOT1L cofactor)
- KIAA1217 (KIAA1217)
- RRBP1 (ribosome binding protein 1)
- ACTN1 (actinin alpha 1)
- ACSL4 (acyl-CoA synthetase long chain family member 4)
- ZMYND8 (zinc finger MYND-type containing 8)
- CTNNB1 (catenin beta 1)
- UBE2D2 (ubiquitin conjugating enzyme E2 D2)
- CRLS1 (cardiolipin synthase 1)
- HIF1A (hypoxia inducible factor 1 subunit alpha)
- RPS29 (ribosomal protein S29)
- FCHSD2 (FCH and double SH3 domains 2)
- CALR (calreticulin)
- PRRC2C (proline rich coiled-coil 2C)
- MKI67 (marker of proliferation Ki-67)
- DSPP (dentin sialophosphoprotein)
- IFI6 (interferon alpha inducible protein 6)
- NUCKS1 (nuclear casein kinase and cyclin dependent kinase substrate 1)
- RPLP2 (ribosomal protein lateral stalk subunit P2)
- TGFBI (transforming growth factor beta induced)
- ERC2 (ELKS/RAB6-interacting/CAST family member 2)
- PCM1 (pericentriolar material 1)
- YAP1 (Yes1 associated transcriptional regulator)
- SCAF11 (SR-related CTD associated factor 11)
- RB1CC1 (RB1 inducible coiled-coil 1)
- TGFBR2 (transforming growth factor beta receptor 2)
- PSME4 (proteasome activator subunit 4)
- VIM (vimentin)
- RPL23 (ribosomal protein L23)
- RPS14 (ribosomal protein S14)
- SLC2A3 (solute carrier family 2 member 3)
- AKAP9 (A-kinase anchoring protein 9)
- ETFB (electron transfer flavoprotein subunit beta)
- MYH9 (myosin heavy chain 9)
- NFIA (nuclear factor I A)
- ICAM1 (intercellular adhesion molecule 1)
- SFTPA2 (surfactant protein A2)
- TAX1BP1 (Tax1 binding protein 1)
- PKM (pyruvate kinase M1/2)
- ACTR2 (actin related protein 2)
- RBPJ (recombination signal binding protein for immunoglobulin kappa J region)
- LDHA (lactate dehydrogenase A)
- CDK6 (cyclin dependent kinase 6)
- APOA1 (apolipoprotein A1)
- ABCA5 (ATP binding cassette subfamily A member 5)
- B2M (beta-2-microglobulin)
- PAN3 (poly(A) specific ribonuclease subunit PAN3)
- GRK3 (G protein-coupled receptor kinase 3)
- S100A9 (S100 calcium binding protein A9)
- ADGRG6 (adhesion G protein-coupled receptor G6)
- MAPK14 (mitogen-activated protein kinase 14)
- PHKB (phosphorylase kinase regulatory subunit beta)
- ARID3A (AT-rich interaction domain 3A)

Decreased expression (100):
IGF2 AKAP12 GBE1 INTS6 GPC6 PLCB1 GMDS HSP90B1 ASPH HSPA5 CP PDLIM5 ATXN1 RERE ROBO1 EHBP1 EXT1 GK ERRFI1 MAGI2 STK17A HIVEP2 PLOD2 MKLN1 HSPH1
ARIH1 PEG3 TPT1 SMAD3 HSP90AA1 CRIM1 ERN1 ARHGAP26 FAM107B AHSG SAMD4A NPAS2 FILIP1L SPTBN1 SLC9A1 AGAP1 MBNL2 LARGE1 MYO1E PALLD ATF7IP2 MTHFD1L SUPT3H GNAS ABTB2
MYO6 FMNL2 ZHX2 FBF1 DTNA PARD3 MCL1 HPCAL1 ENPP1 SERTAD2 DLC1 EPS8 LPP AGO2 RIGI GPC3 RNF213 PTPRN2 MSI2 KDM4B RYBP HSPD1 SLC38A2 RPS24 ASXL1
PHF3 UGDH PTPRK DCBLD2 SLC7A11 ALDH1A2 TLE4 CLIC4 RALY HOMER1 FOXP1 TRIO ZSWIM6 HNRNPA2B1 KDM3B EIF4G3 OSBPL8 GFPT1 IARS1 NABP1 SPSB1 CADM1 ENKUR USP53 RPL4

Gene set: Bestatin_HepG2/C3A
Bestatin perturbation in HepG2/C3A cell line (Tahoe Therapeutics)
